Gene set: MGS815 Murine age20wk heart apoE deficient v WT GSE25768
Species: Mus musculus
Database: Enrichr library SysMyo Muscle Gene Sets
Study: GSE25768
Set type: genes differentially expressed in disease samples or models against controls
Resource: http://sys-myo.rhcloud.com/

Up-regulated or higher (169):
Gpam, Dnajb4, Gnb3, Igfbp7, Amotl2, Zbtb16, Slc25a13, Hsp90b1, Cxcl14, Slmap, C1qa, Pdha1, Ace, Kif5b, Vegfb, C1qc, Acta1, Mt1, Resf1, Ppp2r3a, Sox7, Pgap2, Rbm24, Tspan7, Zfp106,
Prmt5, Ptms, Marchf5, Mgat2, Plin3, Nabp1, Nppb, Kitl, Blvrb, Serpinh1, Hibadh, Ccl8, Bcat2, Ank, Phyh, Gm13880, Coq10b, Dnaja4, Plbd1, Ugp2, Ncstn, Phlda1, Prxl2c, Serp1, 2310002L09Rik,
Hccs, Manf, Calr, Cilp, Cavin2, Alpl, Popdc3, Msrb1, Ubl3, Sdhc, Tmem144, Laptm4a, Timp3, Sorbs1, Hspb7, Dcn, Gsk3a, Lyz2, Gltp, Srsf2, Psme3, Tinagl1, Myot, Ankrd1, Vim,
Angptl7, Dusp7, Pnrc1, Nedd4, Cacnb2, Csde1, Gabarap, Rab18, Hsph1, Sox18, Itgb1, Tle5, Fbxo8, Kcnj11, Ptgds, Ahcyl1, Rhobtb1, Ywhag, Dnaja1, Pfn1, Cd9, B2m, Arf4, Ccni, Lrrc2,
Itgb2, Spp1, Ndfip1, Osgepl1, Ttc7b, Pkia, Rhob, Got1, Arl6ip5, Noct, Usp8, Lrtm1, Serinc1, Thbs1, Hspb6, mt-Nd5, Gck, Plod2, Mbnl2, Otud1, Dnajb1, Clic5, Pno1, Il10rb, Acyp2,
Tmbim4, Acp5, Usp15, Clip4, Immt, App, P4ha1, Rap1b, Adgre1, Snx2, Lims1, Mt2, Hsp25-ps1, Hspa1a, Mbd2, Sqstm1, Prkar1a, Rraga, Mylk4, Cldnd1, Tnfrsf12a, 2310040G07Rik, Rapgef4, Atf3, Dnm1l,
Aqp1, Ccng1, Myh6, Snx3, Oga, Tmed7, Adamts1, Hspa1b, Golph3, Egln1, Smyd1, Frmd5, Trappc6a, Coro6, Actb, Dlg1, Acsl1, Ubxn2a, Bri3
